CPC001 PC3 24H-fk 888-10.0
Homo sapiens, Enrichr library LINCS L1000 Chem Pert

Set type: genes differentially expressed after treatment with a drug or compound
Resource: https://clue.io/

Up-regulated or higher (18):
CDH3, MAPKBP1, MVB12B, ASRGL1, CASP10, ATXN7L1, ASCL3, CREM, DPH5, STX1A, CHD5, POLD4, ADD3, FBXO11, SHC1, MIF, SNCA, CHCHD7

Down-regulated or lower (6):
- HSPG2 (heparan sulfate proteoglycan 2)
- ADAMTS7 (ADAM metallopeptidase with thrombospondin type 1 motif 7)
- PPP6R1 (protein phosphatase 6 regulatory subunit 1)
- SPICE1 (spindle and centriole associated protein 1)
- IPO7 (importin 7)
- SIGLEC8 (sialic acid binding Ig like lectin 8)
